Organism: Mus musculus
Source: Enrichr library HDSigDB Mouse 2021
Set type: gene signatures collected for Huntington's disease research
Resource: https://www.hdinhd.org/

Genes (9):
- Asns (asparagine synthetase)
- Bdh1 (3-hydroxybutyrate dehydrogenase, type 1)
- Cpxm2 (carboxypeptidase X, M14 family member 2)
- Gdf15 (growth differentiation factor 15)
- Lgals3 (lectin, galactose binding, soluble 3)
- Mthfd2 (methylenetetrahydrofolate dehydrogenase (NAD+ dependent), methenyltetrahydrofolate cyclohydrolase)
- Nmrk2 (nicotinamide riboside kinase 2)
- Nppb (natriuretic peptide type B)
- Phgdh (3-phosphoglycerate dehydrogenase)

Set: Genes Up-Regulated In Expression In 4 Wk Frataxin KO Friedreich Ataxia Mice GSE31208
Study: GSE31208
